Set: Aprepitant_SNU-423
Species: Homo sapiens
Database: Harmonizome dataset Tahoe Therapeutics Tahoe 100M Perturbation Atlas
Description: Aprepitant perturbation in SNU-423 cell line (Tahoe Therapeutics)
Set type: drug perturbation
Association: gene-drug perturbation associations by differential expression of gene following drug perturbation
Measurement: gene expression by RNA-seq

Increased expression (100):
SOD2, KCNMA1, ADM, PDE10A, MYH9, COL6A3, CADM1, TRIO, FMNL2, IGFN1, P4HA1, PABPC1, SPTBN1, DST, OGA, ZMIZ1, SPAG9, EEF1A1, UGCG, ARRDC3, GOLGA4, HELZ, ZNF292, EEF2, HSP90AB1,
ATP13A3, UBA6, HUWE1, PPP1R15A, NAP1L1, FHIP1A, APLP2, PCBP2, MYOF, FNDC3B, FNIP1, CANX, HNRNPA1, ERO1A, HNRNPA2B1, RBPJ, FLNB, GRIN2A, CRIM1, ELL2, WAC, KMT2E, WTAP, VEGFA, INTS6,
HIVEP2, SQSTM1, CNNM2, FRMD4A, EPS8, HDAC9, NEDD4L, CDK19, WSB1, PTPRJ, HNRNPU, RAB1A, CCBE1, NAV2, ESYT2, TSC22D2, EPB41L2, CEP250, MACF1, CD109, HSP90B1, FRMPD4, OPTN, KMT2C, STAG2,
SEPTIN9, AKT3, SERINC1, QKI, MLLT10, NT5C2, TRA2A, UBR5, NDRG1, SDK1, YTHDC1, PUM2, RYBP, SMG1, MARCHF6, EIF4B, PDK3, AFF3, COL5A1, RND3, SPOCK1, OGT, UBE2H, PICALM, FYN

Decreased expression (100):
- VIM (vimentin)
- GAPDH (glyceraldehyde-3-phosphate dehydrogenase)
- CD44 (CD44 molecule (IN blood group))
- TMSB10 (thymosin beta 10)
- DCBLD2 (discoidin, CUB and LCCL domain containing 2)
- FN1 (fibronectin 1)
- HLA-B (major histocompatibility complex, class I, B)
- EGR1 (early growth response 1)
- BICC1 (BicC family RNA binding protein 1)
- FTL (ferritin light chain)
- RPS24 (ribosomal protein S24)
- VCL (vinculin)
- PARP14 (poly(ADP-ribose) polymerase family member 14)
- TPM4 (tropomyosin 4)
- PNRC1 (proline rich nuclear receptor coactivator 1)
- IFIT3 (interferon induced protein with tetratricopeptide repeats 3)
- GLIS3 (GLIS family zinc finger 3)
- STAT1 (signal transducer and activator of transcription 1)
- EXT1 (exostosin glycosyltransferase 1)
- ZMYND8 (zinc finger MYND-type containing 8)
- LOC112694756 (uncharaterized LOC112694756)
- IER3 (immediate early response 3)
- OSMR (oncostatin M receptor)
- CTSD (cathepsin D)
- TFPI (tissue factor pathway inhibitor)
- SERPINE1 (serpin family E member 1)
- PLIN2 (perilipin 2)
- LDHA (lactate dehydrogenase A)
- IFI16 (interferon gamma inducible protein 16)
- ARPC2 (actin related protein 2/3 complex subunit 2)
- CENPF (centromere protein F)
- RPLP1 (ribosomal protein lateral stalk subunit P1)
- IGFBP3 (insulin like growth factor binding protein 3)
- TAPBP (TAP binding protein)
- MKI67 (marker of proliferation Ki-67)
- SLC38A1 (solute carrier family 38 member 1)
- CDCP1 (CUB domain containing protein 1)
- ZBTB20 (zinc finger and BTB domain containing 20)
- TUBB (tubulin beta class I)
- VDAC1 (voltage dependent anion channel 1)
- PTPN12 (protein tyrosine phosphatase non-receptor type 12)
- FTH1 (ferritin heavy chain 1)
- BTG1 (BTG anti-proliferation factor 1)
- ITGB1 (integrin subunit beta 1)
- IFITM3 (interferon induced transmembrane protein 3)
- IFIT2 (interferon induced protein with tetratricopeptide repeats 2)
- MAP1B (microtubule associated protein 1B)
- PKM (pyruvate kinase M1/2)
- GNAS (GNAS complex locus)
- CASK (calcium/calmodulin dependent serine protein kinase)
- RRBP1 (ribosome binding protein 1)
- RIGI (RNA sensor RIG-I)
- SPARC (secreted protein acidic and cysteine rich)
- ACTG1 (actin gamma 1)
- PHLDB2 (pleckstrin homology like domain family B member 2)
- ZBTB38 (zinc finger and BTB domain containing 38)
- MX1 (MX dynamin like GTPase 1)
- TXNRD1 (thioredoxin reductase 1)
- EDIL3 (EGF like and discoidin domains 3)
- ZNFX1 (zinc finger NFX1-type containing 1)
- ITGA2 (integrin subunit alpha 2)
- IRF2BP2 (interferon regulatory factor 2 binding protein 2)
- RPL23 (ribosomal protein L23)
- RNF213 (ring finger protein 213)
- RPS4X (ribosomal protein S4 X-linked)
- TNNC1 (troponin C1, slow skeletal and cardiac type)
- ASPM (assembly factor for spindle microtubules)
- ATRX (ATRX chromatin remodeler)
- ENO1 (enolase 1)
- RPL36A (ribosomal protein L36a)
- NFE2L2 (NFE2 like bZIP transcription factor 2)
- HLA-E (major histocompatibility complex, class I, E)
- DEK (DEK proto-oncogene)
- THBS1 (thrombospondin 1)
- PAPPA (pappalysin 1)
- KLHL5 (kelch like family member 5)
- MARCKS (myristoylated alanine rich protein kinase C substrate)
- SYAP1 (synapse associated protein 1)
- SFRP1 (secreted frizzled related protein 1)
- POLR2A (RNA polymerase II subunit A)
- PLSCR1 (phospholipid scramblase 1)
- DDX60L (DExD/H-box 60 like)
- FOXP1 (forkhead box P1)
- RTN4 (reticulon 4)
- POTEF (POTE ankyrin domain family member F)
- HMGA1 (high mobility group AT-hook 1)
- NABP1 (nucleic acid binding protein 1)
- PHLDA1 (pleckstrin homology like domain family A member 1)
- REEP3 (receptor accessory protein 3)
- NFKBIZ (NFKB inhibitor zeta)
- SYNJ2 (synaptojanin 2)
- SAMHD1 (SAM and HD domain containing deoxynucleoside triphosphate triphosphohydrolase 1)
- RPL4 (ribosomal protein L4)
- NAV1 (neuron navigator 1)
- CBX3 (chromobox 3)
- ARF1 (ARF GTPase 1)
- RPL35A (ribosomal protein L35a)
- ICAM1 (intercellular adhesion molecule 1)
- NRP1 (neuropilin 1)
- TPM1 (tropomyosin 1)
